LJP005 BT20 24H-enzastaurin-10
Homo sapiens, Enrichr library LINCS L1000 Chem Pert

Set type: genes differentially expressed after treatment with a drug or compound
Resource: https://clue.io/

Up-regulated or higher (29):
XPOT, HMGCS1, SCD, CDKN2A, PRDX4, P4HA1, PCK2, CHI3L1, TWIST1, ASNS, ENO2, HP, GSTA4, SQLE, BTG3, PSAT1, ODC1, CLU, IFRD1, GUK1, FAM162A, CDA, ATF3, CXCL11, GRIA2,
DDIT4, RGS2, DHCR7, HACD1

Down-regulated or lower (36):
- ADIRF (adipogenesis regulatory factor)
- AMIGO2 (adhesion molecule with Ig like domain 2)
- ANPEP (alanyl aminopeptidase, membrane)
- ANXA1 (annexin A1)
- ARHGDIB (Rho GDP dissociation inhibitor beta)
- CARMIL1 (capping protein regulator and myosin 1 linker 1)
- CCN2 (cellular communication network factor 2)
- CD200 (CD200 molecule)
- CD55 (CD55 molecule (Cromer blood group))
- CD9 (CD9 molecule)
- CHIC2 (cysteine rich hydrophobic domain 2)
- CITED2 (Cbp/p300 interacting transactivator with ED-rich tail 2)
- CRYBG1 (crystallin beta-gamma domain containing 1)
- CSGALNACT1 (chondroitin sulfate N-acetylgalactosaminyltransferase 1)
- DAPK1 (death associated protein kinase 1)
- EFEMP1 (EGF-like fibulin extracellular matrix protein 1)
- EGFR (epidermal growth factor receptor)
- EIF5A (eukaryotic translation initiation factor 5A)
- F2RL1 (F2R like trypsin receptor 1)
- HLA-DPA1 (major histocompatibility complex, class II, DP alpha 1)
- HOXC6 (homeobox C6)
- HSPA1A (heat shock protein family A (Hsp70) member 1A)
- IGF1R (insulin like growth factor 1 receptor)
- IL27RA (interleukin 27 receptor subunit alpha)
- KLHDC2 (kelch domain containing 2)
- KRT17 (keratin 17)
- MBNL2 (muscleblind like splicing regulator 2)
- MYC (MYC proto-oncogene, bHLH transcription factor)
- PDCD4 (programmed cell death 4)
- PXDN (peroxidasin)
- SGK1 (serum/glucocorticoid regulated kinase 1)
- STMN1 (stathmin 1)
- TFPI (tissue factor pathway inhibitor)
- TFPI2 (tissue factor pathway inhibitor 2)
- TIPARP (TCDD inducible poly(ADP-ribose) polymerase)
- WNT5A (Wnt family member 5A)
